Organism: Homo sapiens
Source: Harmonizome dataset NIBR DRUG-seq U2OS MoA Box Gene Expression Profiles
Set type: drug perturbation
Association: gene-drug perturbation associations by differential expression of gene following drug perturbation
Measurement: gene expression by RNA-seq

Increased expression (45):
BLVRB, ZNF593, KRTAP2-3, CCDC85B, CDPF1, S100A6, FBXW5, PDLIM4, PMEPA1, HRNR, CCND2, ITGA3, TIMP1, ID1, SLC33A2, YDJC, KRT18, HSPA8, NDUFAF8, TSTD1, RNF145, TMEM147, SLC25A39, HSPA1A, MVP,
CDC20, CUEDC2, MPG, SH3BP4, TRAPPC6A, SNU13, JMJD4, ZC3H12D, TMEM134, DTYMK, FAU, SPCS1, SYCE1L, UPP1, CAPN15, UCK1, RPS2, MAFF, STK16, MRPL36

Decreased expression (85):
DHRS2, ACTG1, TPM1, MAGED1, SERPINH1, POTEF, CALR, STMN1, PMF1-BGLAP, TUBA1B, COL1A1, SCD, FDFT1, SMARCB1, GNAS, MCM7, TNNT1, AP1M2, UQCC2, PSMD8, MSMO1, MVD, APOBEC3B, ERG28, EIF3C,
CTSL, SH3D19, CLU, DHCR7, FADS2, GALNT2, CNN1, HSPB1, QPRT, FUS, SFTPA2, PRDX1, TAGLN, MFAP2, PI4KA, PDXK, HNRNPD, C12orf57, TMSB4X, LSM7, MDK, TPI1, PPM1G, ADI1, SPAG7,
MYL6, SMIM29, SNRPA, SREBF2, TK1, HNRNPA2B1, RNF44, AIF1L, MAGED2, TKT, CRYBG2, NUP62, CITED2, HNRNPAB, RRM2, PTMA, RBM3, GRN, PHF19, KLHL18, PCOLCE, YWHAE, PUF60, XRCC6, CSRP1,
HDLBP, JUND, TMSB10, CHD8, RPS29, DNAJC1, UBE2C, RPL22L1, SLC25A1, UBB

Gene list: OB-46-IM27_10uM
Dose=10uM, N-[2-[[3-[2-(3-chloroanilino)pyrimidin-4-yl]pyridin-2-yl]amino]ethyl]acetamide (Novartis, 24986839)
Link: https://pubchem.ncbi.nlm.nih.gov/compound/24986839
